BRCC3
Homo sapiens, CM4AI KOLF21J CRISPRi Gene Perturbation Atlas, Harmonizome

Up-regulated genes (219):
SPHK1 PRODH2 KIAA1210 ACVRL1 AHNAK2 HTRA3 SAMD11 PPP1R3G BRMS1L KLK3 NTN5 GPR61 PJA2 SLC16A12 CD274 UTS2 CALHM3 NCOA3 POTEF TNFSF13B LAMP5 CD27 GJC2 SGIP1 ISL2
HOXD12 RAX OR14J1 SLC22A13 KLK2 GPAT2 DAP3 PPP1R14D EBI3 RNASE11 CLEC2A PPP1R14C KLHL33 AGTR1 MAGEB3 PHACTR3 ALOX5AP NR2E1 FAM229A POU2AF1 BSX LRRC75A CKM ADRA1A CGA
CDKN2A NAA11 MC5R CLEC4C MUCL3 CYP26B1 PLB1 ACOT9 MKLN1 MAP4K5 WNT4 PLCH2 MAP3K7CL TMEM52B HHLA2 LIPK A3GALT2 FGB SCEL MAGEB2 WASHC1 ENTHD1 NKX2-5 DEPDC5 KLK12
CCL3L3 TIGIT KCNK3 KCNJ9 SMCO1 REC114 CFAP97D1 HERC1 LRRC4C CD300LF FOXI2 SLC52A1 GCSAM MAG SLC6A1 PAX3 ESM1 LILRB4 PNLIPRP3 TRPV6 NRF1 SHROOM2 CHRD BRCA1 TRAF7
SLC35G1 ITGB2 CREBBP PRSS22 SCAMP1 ADGRL4 CITED1 BMX ZSCAN2 KRABD4 ESPNL PIWIL1 FAM186B GAPDHS DERPC SPINT4 TAF1L DNAJC5G HCRTR1 TBXT AGT PLXND1 ADH1A PILRA ETV7
FLYWCH1 CELF3 ARMH2 SLC35G5 CYP7A1 SPRR2A PDZRN4 H2BW1 ZNF662 MYH13 C20orf202 TFAP2A FOSB HSPB9 IRAK4 RSPO1 CAMK2A CBLIF STING1 MAEL NTSR2 UBA6 IBSP MMP21 CLDN16
CCL25 ANKRD55 FGFR3 DOC2A SLC6A13 TRIM37 TMEM61 PWP1 SPRN TMEM121 ADAMTS18 ARL5C NCOR2 CRB1 NLRP14 MOS LAT WDFY3 SLC27A4 CNTNAP4 GCNT3 HSPA12B FAIM2 ZCWPW1 GRAP2
FOXG1 SLITRK2 DAO IL17B NR2F2 C11orf16 CHRFAM7A UCP1 QKI NCKAP1L TMEM119 HLA-DMB TRIM63 SLC35A3 CD300LG INPP5D PRSS54 PLA2G12B CH25H CFH NTRK1 FOXA2 MEMO1 ROBO4 SLC4A8
ADRB1 GPT RSPO3 WFDC10A GCSH OTOP3 LIN7C KCNA1 OR1B1 AMER2 TNR GGACT SLN CHRM4 NLRP9 SLC26A1 PSCA PHC2 CCDC187
